Organism: Homo sapiens
Source: Harmonizome dataset NIBR DRUG-seq U2OS MoA Box Gene Expression Profiles
Set type: drug perturbation
Association: gene-drug perturbation associations by differential expression of gene following drug perturbation
Measurement: gene expression by RNA-seq

Increased expression (71):
CDPF1, S100A2, HRNR, FHL2, FDXR, NDUFAF8, MIMS2, SUGCT, GPX1, S100A6, PMEPA1, AEN, PHLDA3, BAX, EEF1D, RPS19, RPS18, BBC3, KRT17, SDC1, YBX3, CCND1, TP53I3, GDF15, TGM2,
S100A10, RPS15A, KRTAP2-3, GSN, IL18, RPS27L, CYFIP2, RPLP1, MT2A, TPST1, SMIM29, PARD6G, TNFRSF14, RPL39L, RPL37, OST4, RHOF, NECTIN4, EVA1A, ATOX1, PHLDA2, PDLIM4, SYTL1, ALOX5, BTG2,
ASGR1, TMEM134, GALE, TSLIG3C, EPS8L2, CHPF, RASGRF1, RPS27, ISCU, FRMD6, TRIP6, TXNRD2, TSTD1, GRHL3, PHPT1, SSR3, SMAGP, BCL2L1, PPIB, DCBLD2, SH2D5

Decreased expression (57):
DHRS2, RRM2, MCM3, BIRC5, MCM6, HSPA1A, SERPINH1, TPM1, CDC20, TMSB4X, PCLAF, MKI67, CDCA3, MCM7, PTMA, PGK1, GINS2, HNRNPD, STMN1, PIF1, NONO, CDCA8, HAPLN1, UNG, DAG1,
PGRMC1, MCM5, LDHA, ANP32B, C1QTNF2, HNRNPC, SLBP, DUT, CENPM, PHGDH, EDN2, CARHSP1, FLOT1, HJURP, MXD3, TACC3, CDKN2C, PRDX1, PLCXD1, DTYMK, KIF20A, NUCKS1, MANEAL, SREBF1, EDARADD,
ARHGEF39, WDR76, AURKA, RHOA, PXMP2, DNAJC9, SRSF2

Set: AC-35-CK01_1uM
Dose=1uM, Mitonafide (Novartis, 327044)
Link: https://pubchem.ncbi.nlm.nih.gov/compound/327044
